Set: Nestin-Creert2 Ng2-Creertm Synapsin-Cre Tumors GSE117258 1
Species: Mus musculus
Database: Enrichr library RNAseq Automatic GEO Signatures Mouse
Study: GSE117258
Set type: genes differentially expressed between conditions of a GEO RNA-seq study

Up-regulated or higher (250):
Gm11870, Gm16171, Tet2, Afdn, Vgf, Gm6034, Col26a1, Ppp4r1l-ps, 1700029H14Rik, Mettl17, Clasrp, Stkld1, Trim3, Nup214, Nktr, Gm14849, Ahcyl, Chrnb3, Carmil3, Gm4366, Sec16a, Dnah17, Tsc1, Tmem181b-ps, Dpysl5,
Ina, Trim72, Gm12208, Gm17641, Ankrd68, Gm16209, Rsph10b, Galnt9, Spata31g1, GM9985, Gm13302, Cacna1b, Ano8, Rccd1, Uba1y, Camsap1, Gm17981, Clca3a1, Gm20878, Rtl1, Gm2163, Grk3, Btbd6, Tcea2, GM21961,
Mbd6, GM10217, Sik1, Efcc1, Cd3d, Gm9285, Ulk3, Maml3, Nfat5, Etnk1, Pcdh8, Ubr4, Safb2, Xrcc3, 4930562C15Rik, Gm20472, Gm5859, Gm16181, Abcc8, Srrm2, Slc13a1, Inpp5e, Slc30a8, Gm7887, Odf2,
Zfp692, Mau2, Cxcl15, Lmtk3, Shc2, Kcnc3, Rbm33, Chd6, Zfhx2, Nav2, Tmem181a, GM10038, Matcap1, Madd, Ldb1, Ccnl2, Zfp512b, Gm7707, Brsk2, Leng8, C2cd4b, Ermard, H2-T13, Abcb9, Cyb561d1,
Slc25a27, Trp53bp1, B430203G13Rik, Gm17235, Gm9881, Gpr75, Gpi-ps, Maneal, Rps6kb2, Dhx35, Glo1-ps, Gm11977, Kdm5d, Stx16, Has1, 2210017I01Rik, Plcg1, Gm12573, Lpcat4, Dus3l, Sec61a2, Spaca6, Adgrl1, Gm12353, Gm19187,
Gm17131, Bahcc1, Gm13301, Bicra, Mcoln1, Zkscan2, Zzef1, Ceacam18, Rps2-ps11, 1700001K19Rik, Meis3, Itgb1bp2, Atxn7l2, Gm14391, Dpm1, Ddx55, Fbrs, Jag2, GM21958, Chka, Krabd3, Ubn2, Szt2, Il1rapl2, Hba-ps4,
Gm12902, Kdm6b, Pwwp4a, Cacna1a, Ciz1, Gm10654, Dennd4b, Srcap, Slc20a1, Mst1, Gm13689, Ankrd16, Cacna1h, Kmt2b, Kmt2d, Snapc4, Gm44524, GM11032, Spata31f1d, Zfp335, Ntng2, Gm11841, Lrrc39, Trmt1, Dclre1c, Nefm,
RP23-179K7.3, Usp11, Gm3883, Ttbk1, Rtel1, Gga3, Abcc10, Fbxl9, GM17571, Klre1, Gm21769, Hexd, Gm43941, Gm12276, GM10491, Tert, Gm17022, Gm13323, Fnbp4, Ndor1, Rgmb, Dema1, Alyreffm1, Entr1, Klrg2,
Fhip2b, Ptprn, Cd59b, H13, Lcor, Muc6, Gm19040, Gm15442, Shb, Pnisr, Zfand5, Usp48, Ptpn23, Iffo1, Arfgef2, Eps15l1, Zgpat, Scn8a, Gm14049, Gm17815, Crx, Acsm2, Vmn1r-ps128, Amy2a5, Prokr2,
Myh7b, Spata31f1b, Fxyd4, Aff3, Ceacam16, Reln, Plekha1, Gm21854, Mrpl48-ps, Uckl1, Gm10600, Cep250, Bnc2, Adamts2, Gm12882, Gpat2, Saa4, Gm17081, Gigyf1, Dclk2, Syt2, Ogdhl, Gm10277, Tox2

Down-regulated or lower (250):
Prrx1, Bmper, Fcrl1, Hsp90b1, Mr1, Tent5c, Gm8276, Lhpp, Ppp1cb, Vma21, Cox14, Slc1a5, Sqle, Xlr, Corin, Stk33, Txnip, Mcat, Sh3bgrl, Slc39a4, E130114P18Rik, Dct, Cav2, S100b, Emc2,
Foxo4, 3830403N18Rik, Slc5a8, Fkbp11, Degs1, Ppic, Mstn, Dpysl3, Trim29, Blvrb, Mest, Txnl1, Tpte, Calcrl, Mpz, Smok3b, Tmem35a, Fam135b, Ifngr1, Cdsn, Imp3, Smco3, Fzd2, Sdc2, B3gat2,
Ctdsp1, Gm6746, Exoc3l4, Snx22, Bet1, Csad, Mia, Nid2, Znrf2, Pramel3b, Satb2, Ube2w, Gm14567, Hspb2, Cfap126, Prrg1, Pou6f2, Ncald, Ctse, Smpdl3b, Hibch, 4930523C07Rik, Enpp1, Orai1, Tmem71,
Mc4r, Tmed3, Gm14434, Olig1, Msrb3, Pwwp4d, Ptpn20, Cby1, Ephx1, Tnr, Nxt2, L3mbtl3, Tlr6, Raet1d, Myom3, Adamts12, Tmed2b, G0s2, Slfn3, Clec7a, Cdkn2c, Bgn, Cyb5a, Igfbp2, Tm4sf1,
Galnt3, Trpm1, Il1rl2, Cdpf1, Tnfaip3, Hadhb, Glipr1, Top1mt, Cmtm6, H2-Ab1, Polr2f, Zfp125, Gm12191, Eya4, Prps2, Apobec1, Ticam2, Cdc42ep1, Prss35, Snx1, Pdia6, Lilra5, Eif3s6-ps2, Apobec3, Slc6a15,
Serpinb1a, Vxn, Idi1-ps1, Rassf3, Zhx2, Cd83, Tmem168, Cnmd, Adam18, Rpl14-ps1, Slc5a3, Krcc1, Lrig3, Kit, Ctsh, Meox1, Mrps6, Gusb, Map3k7cl, Emilin1, Zfp706, Cpq, Tnn, Derl1, Sft2d2,
Mpp7, Vit, Lgals3, Gm20695, Mex3c, Glce, Scml2, Tspan12, Hadha, Tnfaip2, Pon2, Btg3, Zfp808, Scarb1, Rarres1, Trav3-3, Rpe, Tyrobp, Cd80, Esr1, Hspb8, Arfgap3, Gpnmb, Gm2541, Ptn,
Ift27, Gng11, Gm8719, Sec11c, Yaf2, Lratd2, Pde1a, Ptgfrn, Mrpl44, Ddr2, Rasef, Trem2, Dll3, Rab38, Ppp1r14c, Enpp3, Pop4, Pdzrn4, Zdhhc15, Ahcy, Dnajc22, Prkcq, Gm28438, Egfl8, Gstp2,
Ndrg1, Snx33, Sox8, Tbxa2r, Cnpy2, Mxra7, Chit1, Siral2, Cybrd1, Me1, Hebp1, Txnl4a, Jam3, Dr1, Bpnt1, Echdc1, Rhbdd1, Fam174b, Arhgap18, Kpna2rt, Gm8494, Slc27a6, Igkv1-117, Dcstamp, Cd5l,
Lamp2, Alpl, Stk17b, Cxcr4, Sema3d, Fam178b, Slc5a1, Polr3h, Cped1, Gm10923, Mab21l3, Ugt1a6a, Ncoa4, Gm14295, Egflam, Tmprss3, Ang, Stard4, Mageh1, Tmsb4x, Itgax, Megf11, Impa2, Kctd12b, Lyz2
